BRD-K44521151
Homo sapiens, Harmonizome dataset LINCS L1000 CMAP Chemical Perturbation Consensus Signatures

Set type: small molecule perturbation
Association: gene-small molecule associations by differential expression of gene following small molecule perturbation
Measurement: gene expression by L1000 assay

Increased expression (311):
KDELR2, VIPR1, CEBPB, RHEBP1, TRPC1, LHX6, FAM184A, SYNGR1, SOX10, CLTC, STX1A, LRRC41, CLDN15, HK3, TMEM74B, UNC93A, PAICS, FLVCR2, SCN3B, PUM2, TNFAIP2, MAML3, LPIN1, MFGE8, SEPTIN9,
NR2F1, PAFAH1B1, STAT5B, ARCN1, SECTM1, TNS3, TCTA, TFAP2C, CES3, TYRO3, RPL41, NCOA1, CAMTA2, ARHGAP32, LGALS3, NEK9, ARHGEF18, HELZ, RNF167, NCF2, TM9SF4, HS2ST1, GABRB3, FGF13, ARF1,
DIS3, ACYP1, GABRP, GSTM5, ATP1B1, LGALS3BP, FKBP15, ARHGEF38, RPS10, ST3GAL4, PEG3, MAPK14, PRSS3, GIGYF2, SUN1, NTRK3, GNG4, FGR, SLC35G2, ELK1, YIPF2, HK2, AP1S2, TAC3, MYO15B,
RGS17, LSM14B, TOP1, SLC15A1, PRDX1, CALB2, PLSCR3, ZZEF1, EIF4H, PPL, RBM23, STC1, SLC23A2, IQSEC1, HIVEP2, MAVS, PSMF1, OCA2, PRDM2, TCF7L2, CLDN17, OGFR, H1-10, PAK3, TAF4B,
CD14, PCF11, ACBD4, IREB2, GRIK5, BCL6, TMPRSS5, RTRAF, CHGA, LINC00574, ITPA, SFRP1, BAZ1A, DPYD, IRS1, DRD5, COBL, PREP, SERPINA1, NEUROD6, RHBG, KRTAP5-8, SV2B, FMO2, LAMA2,
BPTF, SLC25A6, KLHDC8A, APBB3, MYD88, RPS14, OPN3, SLC19A2, SRC, IPCEF1, TRIM58, SH3GL1, TSHZ2, HIC2, RXRA, MGAT3, DAP, CD36, NHS, HCCS, GTPBP3, SYNJ1, CYP4F12, DKKL1, ELF5,
POLR2B, FOXL2, RPL27A, CACNG3, ABCD3, PLCB1, PRDX4, KPNA5, HSD11B1, EHBP1, LDB2, ROPN1B, SLC2A3, KLF4, ITIH5, PGCKA1, PRELP, ZNF185, PPP2CB, NAMPT, CSNK2A1, GIT1, SLC30A3, RPLP1, KAT6A,
TNFRSF1A, ATP1A1, MYOF, UTRN, EIF4A1, EIF5, CCK, ZNF835, HIVEP3, PCDH8, PRKCA, F10, SNX10, PADI1, GATA4, VPS26C, HPCAL4, CST4, HTR2A, DAAM1, NPTXR, MEIS1, MYL10, RPS27, SLC17A7,
PRPS2, MT2A, MCM4, USP11, ZNF107, C9orf40, DIO3, RAB35, ZNF232, SRPX, CTF1, VEGFD, ARHGEF1, PLIN1, U2AF1, NRGN, ARHGEF6, FRMPD4, RORB, ALS2CL, AHI1, TLR8, MAGEA3, BTNL3, CAMK2A,
MBTPS2, ODAM, KPNA4, TUBB2A, OR12D2, TP53I3, WDR82, NRN1, HSD3B1, PTPRR, TAF6, CD99, PTTG1IP, APH1A, ELP5, MDH2, KCNAB2, TSC22D2, AOC3, DPAGT1, ZNF133, CD302, KRT81, RNF39, MARK3,
CRTC1, PPAT, NTSR2, USP9X, MEFV, CYP2A13, GFPT2, SERBP1, PITPNB, IL19, RPS6KA3, CDA, CHPT1, AKT3, ZC4H2, SCAI, ARHGEF11, CAB39L, HEG1, INF2, RNF24, ERCC4, SLC35E2B, CEP43, KCNN4,
LUC7L2, ZNRF4, SBNO2, FEZF2, SCAPER, BORCS6, KIAA0408, ID2, BEX3, NUDCD3, SPRED2, ADIPOQ, FXR2, STAU1, TNXB, FASTK, UNC93B1, CDC42SE1, BICRA, SVIL, MECP2, ADH1B, POLG, STRA6, SIRT4,
PDE1C, LAPTM4A, LGALS2, FANCE, PCSK2, BCL3, NR2E1, RECQL5, AKAP17A, SLC7A7, FLII

Decreased expression (299):
TXNDC9, VCAM1, CHST10, LIPT1, LMAN2L, BMX, SLC44A1, CADM3-AS1, RTF2, SLA, SULF1, FAM124B, HCLS1, IRX4, KLHL36, ZSCAN16, CIT, TTC39A, REV1, RGS11, SKIL, ZC2HC1C, PDE6B, SIRT5, NOX4,
IFT140, SAMSN1, TNFAIP8, PRKACB, EIF5B, GRIK4, PKP4, QDPR, ALPK3, PRUNE2, ITGAV, ENTPD7, PPP2R3A, SLFN12, RAD51, SRGN, SCIN, TMEM185B, MED7, MTMR10, PRPF40A, MRFAP1L1, SYK, MYH6, GFAP,
PDCD10, IMPACT, MIS18BP1, TRIM21, PRG2, ZNF132, ZNF669, HEXIM1, ELMO3, NRXN2, OPLAH, GRIA4, LDB1, THNSL2, SMYD3, MASP1, ARHGAP22, IFT74, HMGB3, GOLIM4, UTP11, LTB, ALDH4A1, ACTR3, KLF13,
DTNA, WASHC5, RHOB, LRP2, CRACDL, ZNF35, TRAPPC2L, GPR173, TNFSF18, MAP4K4, RABIF, CYTIP, RSPH14, HPN, NAA40, CNNM3, UXS1, IL18R1, GABRA6, LPAR3, ZNF250, ZKSCAN4, JAG2, EVI5, SLC61A1,
ST7, FCHSD2, POMT1, ZBTB3, GPR183, CYTL1, TRIM5, TRIM31, CLDN14, ACSM3, TRPM2, H1-1, MICU2, EOGT, AIRE, THBS4, TMEM131, PRR14L, LRIT1, HBS1L, OMP, INPP4A, HOXB9, FIG4, CRLF2,
NLGN1, WDR59, MYOM1, SCN5A, XCL1, DNALI1, COL9A1, NEK1, DDX43, MMRN1, PTPRD, SERGEF, HARS2, SCN1A, TSPYL1, RNF139, DDX6, VANGL1, AVEN, THBS1, NUFIP1, TGFBRAP1, THSD4, MNS1, NTN1,
WDR70, COMMD9, SRPK2, NEFH, BICD2, MYF6, DCAF4, MUSK, DDX18, KRTAP1-1, CADM3, ZNF749, TBCD, NKG7, PHKG2, SUOX, TFDP3, DYNC1I2, USP39, SOX14, TYW2, COPG1, SMPDL3B, CARTPT, TSPAN1,
MGAT4A, DCTN2, INHBA, HMGB1, RBM41, BLTP1, GPR88, ADORA3, ZFR2, HAPLN2, TARBP2, CCN4, TOPORS, PNKP, ANKRD36, UROS, CKAP2, PPP1R14D, CXCL14, GLB1L, EVA1B, NOX1, PSORS1C1, ORC4, SCGB1D1,
PPIG, HEXA, SAP30BP, PCP4, SLC25A23, CKS2, GNL2, NSL1, CST7, TIMELESS, TK1, PFDN5, MDM2, NME5, ISG20L2, CIAO1, KRT75, RIT1, TPM2, SEC14L4, RIC8A, CABP2, RHOBTB1, FRG1, CRY1,
GDF11, SLC35D2, PPFIBP1, NNMT, ANKRD27, CDR1, CCNE1, LLPH, HSPA2, RPS6, PLGRKT, AAMDC, TNNI3, HOXA7, RHBDL1, STARD7, MYH2, GALR2, RUBCNL, KEAP1, CCN6, ASTN2, FCRL2, COMP, HCRTR2,
TRO, SNRNP27, GOLM1, ZSCAN31, BUB3, CCDC198, TEX30, ZNF354A, EFR3A, TRIM15, INTS13, MMP3, RGS1, NIT2, STK39, FAAH, KIF2C, CCDC106, ARAP2, KCNC1, RAB5B, S1PR5, FASTKD1, AGMAT, SAC3D1,
COX17, SRPX2, TTC12, NSMCE4A, RAP1GDS1, FGF1, CRYBB2, YEATS4, MBD5, BMP2K, UROD, INSRR, IRF6, CATSPERG, FBXL4, MRPL58, GOLPH3L, PLA1A, CKMT2, SIKE1, BTBD7, CCDC93, CSNK1G3, HPGDS
